Organism: Homo sapiens
Source: Enrichr library LINCS L1000 Chem Pert
Set type: genes differentially expressed after treatment with a drug or compound
Resource: https://clue.io/

Up-regulated or higher (114):
ABHD2 ABI2 ACSBG1 ADCY9 ADH5 AKR1C3 ALG12 AMACR AOX1 APEH ARID1A ARID5B ASIC2 ASRGL1 ATP11A ATP2C1 ATP5F1D ATRAID ATXN10 B9D2 BCLAF1 BHLHE40 BLCAP BNIP3 CACNG4
CACYBP CALM1 CASP6 CBX3 CCDC106 CCR9 CD84 CDC40 CEP68 CEP72 CLDN7 CLEC16A CLU COL10A1 COPZ2 CREB1 CRHR1 CTRB2 DDX18 DHRS2 DHRS7 DNAH6 DPT DPYD DSG2
EDA2R EIF1AX EIF5B ENSA ERVMER34-1 ESR1 F11R FGF5 G3BP1 GGCX GNG13 GPATCH8 GYS1 HDGFL3 HGD HHEX HNRNPH2 HTR5A IGFBP1 IQGAP1 JPT2 LDB3 LHCGR MIA2 NOP14-AS1
NPR1 PKLR PLK1 PLXDC1 PLXNA1 PODNL1 POLD4 PPIL2 PSMC6 PTK2B PUM2 RGS5 RPL18 SH3BP5 SMC1A SORBS3 SOX11 SPAG7 SPEN SYK SYNGR3 UBQLN2 USP14 UTP14A ZNF783
ZNF79 ZNF821 ZNF83 ZNF93 ZNHIT1 ZNHIT2 ZNHIT6 ZNRF4 ZPBP ZRSR2 ZSCAN12 ZSCAN16 ZYX ZZEF1

Down-regulated or lower (44):
AAGAB, ACTN4, AMD1, ANK1, ANK2, ANKRD2, APOA1, ARIH2, ATP6V0A1, BAD, CCKBR, CCL22, CCNC, CDC6, CPA2, CRB1, DMPK, DSN1, EID1, FEZ2, FGF18, FLJ11292, GATA3, HAB1, HYOU1,
IL16, IPO13, KCNK15, LAMC3, MAP2K2, MLEC, NPAS2, NPY, PAGR1, PHC1, PPP2R5A, RAB31, RBKS, STX4, TAF6, TCF3, TGM2, WDR83OS, ZC2HC1C

Gene list: CPC009 MCF7 24H-BRD-K55844427-10.0
